Gene list: CPC007 A375 24H-BRD-K22006123-10.0
Species: Homo sapiens
Database: Enrichr library LINCS L1000 Chem Pert
Set type: genes differentially expressed after treatment with a drug or compound
Resource: https://clue.io/

Up-regulated or higher (67):
- AASS (aminoadipate-semialdehyde synthase)
- PNLIPRP2 (pancreatic lipase related protein 2 (gene/pseudogene))
- GUCY1B1 (guanylate cyclase 1 soluble subunit beta 1)
- RARB (retinoic acid receptor beta)
- DEXI (Dexi homolog)
- CPNE6 (copine 6)
- HDGFL3 (HDGF like 3)
- PMPCA (peptidase, mitochondrial processing subunit alpha)
- RMC1 (regulator of MON1-CCZ1)
- RNPS1 (RNA binding protein with serine rich domain 1)
- CADM4 (cell adhesion molecule 4)
- C6orf62 (chromosome 6 open reading frame 62)
- KLHL23 (kelch like family member 23)
- GUCY1B2 (guanylate cyclase 1 soluble subunit beta 2 (pseudogene))
- SMC1A (structural maintenance of chromosomes 1A)
- BOP1 (BOP1 ribosomal biogenesis factor)
- ANXA2P1 (annexin A2 pseudogene 1)
- ADCYAP1 (adenylate cyclase activating polypeptide 1)
- CDKN1C (cyclin dependent kinase inhibitor 1C)
- KANSL2 (KAT8 regulatory NSL complex subunit 2)
- BLVRA (biliverdin reductase A)
- OAS1 (2'-5'-oligoadenylate synthetase 1)
- HLF (HLF transcription factor, PAR bZIP family member)
- SLC30A4 (solute carrier family 30 member 4)
- AURKA (aurora kinase A)
- ITGB3 (integrin subunit beta 3)
- E2F3 (E2F transcription factor 3)
- TATDN2 (TatD DNase domain containing 2)
- ACBD3 (acyl-CoA binding domain containing 3)
- BAD (BCL2 associated agonist of cell death)
- ATIC (5-aminoimidazole-4-carboxamide ribonucleotide formyltransferase/IMP cyclohydrolase)
- CDK13 (cyclin dependent kinase 13)
- IFT81 (intraflagellar transport 81)
- BMP7 (bone morphogenetic protein 7)
- ST3GAL6 (ST3 beta-galactoside alpha-2,3-sialyltransferase 6)
- B4GALT7 (beta-1,4-galactosyltransferase 7)
- CAPRIN1 (cell cycle associated protein 1)
- RUVBL1 (RuvB like AAA ATPase 1)
- EZH2 (enhancer of zeste 2 polycomb repressive complex 2 subunit)
- DIPK2B (divergent protein kinase domain 2B)
- MYBL2 (MYB proto-oncogene like 2)
- DTL (denticleless E3 ubiquitin protein ligase adapter)
- COPS8 (COP9 signalosome subunit 8)
- CDK4 (cyclin dependent kinase 4)
- COL19A1 (collagen type XIX alpha 1 chain)
- SCRN1 (secernin 1)
- CLDN7 (claudin 7)
- NPBWR2 (neuropeptides B and W receptor 2)
- KLHL22 (kelch like family member 22)
- EDA (ectodysplasin A)
- CACNG5 (calcium voltage-gated channel auxiliary subunit gamma 5)
- PTK2B (protein tyrosine kinase 2 beta)
- B4GALT4 (beta-1,4-galactosyltransferase 4)
- MLLT11 (MLLT11 transcription factor 7 cofactor)
- PPP1R17 (protein phosphatase 1 regulatory subunit 17)
- NR2F6 (nuclear receptor subfamily 2 group F member 6)
- BAX (BCL2 associated X, apoptosis regulator)
- CACYBP (calcyclin binding protein)
- PMAIP1 (phorbol-12-myristate-13-acetate-induced protein 1)
- NABP1 (nucleic acid binding protein 1)
- AIMP2 (aminoacyl tRNA synthetase complex interacting multifunctional protein 2)
- IGHM (immunoglobulin heavy constant mu)
- FSHB (follicle stimulating hormone subunit beta)
- CCR9 (C-C motif chemokine receptor 9)
- CFH (complement factor H)
- ARTN (artemin)
- ARHGEF3 (Rho guanine nucleotide exchange factor 3)

Down-regulated or lower (37):
- SEC22B (SEC22 homolog B, vesicle trafficking protein)
- PLXNB1 (plexin B1)
- ITGBL1 (integrin subunit beta like 1)
- PRDM16 (PR/SET domain 16)
- NR3C1 (nuclear receptor subfamily 3 group C member 1)
- BRD4 (bromodomain containing 4)
- SIKE1 (suppressor of IKBKE 1)
- GOSR1 (golgi SNAP receptor complex member 1)
- HRH3 (histamine receptor H3)
- ACAD8 (acyl-CoA dehydrogenase family member 8)
- DHRS9 (dehydrogenase/reductase 9)
- OGT (O-linked N-acetylglucosamine (GlcNAc) transferase)
- CPNE6 (copine 6)
- RNASEH2A (ribonuclease H2 subunit A)
- DPT (dermatopontin)
- CENPS (centromere protein S)
- ITGA10 (integrin subunit alpha 10)
- SRC (SRC proto-oncogene, non-receptor tyrosine kinase)
- ZWILCH (zwilch kinetochore protein)
- NCAPD2 (non-SMC condensin I complex subunit D2)
- TWF2 (twinfilin actin binding protein 2)
- NQO2 (N-ribosyldihydronicotinamide:quinone dehydrogenase 2)
- SERPINB3 (serpin family B member 3)
- MTCL2 (microtubule crosslinking factor 2)
- CHRNA4 (cholinergic receptor nicotinic alpha 4 subunit)
- PTMA (prothymosin alpha)
- ATP6V0C (ATPase H+ transporting V0 subunit c)
- BCLAF1 (BCL2 associated transcription factor 1)
- AKT1 (AKT serine/threonine kinase 1)
- SLC38A6 (solute carrier family 38 member 6)
- PPP1R7 (protein phosphatase 1 regulatory subunit 7)
- ITSN1 (intersectin 1)
- CMAS (cytidine monophosphate N-acetylneuraminic acid synthetase)
- ASRGL1 (asparaginase and isoaspartyl peptidase 1)
- ICAM1 (intercellular adhesion molecule 1)
- NABP2 (nucleic acid binding protein 2)
- JAK1 (Janus kinase 1)
